Organism: Homo sapiens
Source: Harmonizome dataset Carcinogenome Chemical Perturbation Carcinogenicity Signatures
Set type: small molecule perturbation
Association: gene-small molecule perturbation associations by differential expression of gene following small molecule perturbation
Measurement: gene expression by L1000 assay

Increased expression (26):
- PPARG (peroxisome proliferator activated receptor gamma)
- CHN1 (chimerin 1)
- MYLK (myosin light chain kinase)
- UBQLN2 (ubiquilin 2)
- NUDT9 (nudix hydrolase 9)
- ARL4C (ARF like GTPase 4C)
- FZD7 (frizzled class receptor 7)
- SSBP2 (single stranded DNA binding protein 2)
- IKZF1 (IKAROS family zinc finger 1)
- LOC122526780 (uncharacterized LOC122526780)
- APBB2 (amyloid beta precursor protein binding family B member 2)
- KIF5C (kinesin family member 5C)
- MAPKAPK5 (MAPK activated protein kinase 5)
- ADAT1 (adenosine deaminase tRNA specific 1)
- TBP (TATA-box binding protein)
- TCFL5 (transcription factor like 5)
- JADE2 (jade family PHD finger 2)
- ALDH18A1 (aldehyde dehydrogenase 18 family member A1)
- VCAM1 (vascular cell adhesion molecule 1)
- CHEK2 (checkpoint kinase 2)
- MCMBP (minichromosome maintenance complex binding protein)
- NUP133 (nucleoporin 133)
- ARCN1 (archain 1 coat protein complex I subunit delta)
- CTSO (cathepsin O)
- ZNF226 (zinc finger protein 226)
- ARGLU1 (arginine and glutamate rich 1)

Decreased expression (68):
LDHD, ST6GALNAC2, TIMM9, CCNB2, FASTKD5, GNAS, ALDH7A1, OXA1L, CRYGC, CCNB1, FBXL12, SERPINE1, SOAT2, SLC52A1, NGB, CHRNA10, RGS2, KLHL1, SLC45A2, EXD3, CYP2W1, FUT5, POLL, MAD2L1BP, ARR3,
THAP11, LSM5, SSTR5, MATN4, SDK2, CDH22, ITGB1BP1, HUNK, MYO15A, GHRH, RBPJL, FBRS, RFC2, CRX, CDK7, NUDT18, OCLN, SLC5A4, HOXA6, BIRC7, CEMP1, OR2H2, HYDIN, RBBP9, ARHGAP4,
PRDM16, TWSG1, NRIP1, P2RX3, ASMT, LMAN1L, FGF23, TRPV4, PHAF1, FGF17, STYXL1, PEG10, PCP4, AMN, CEACAM1, GBX2, HRH2, SLC6A11

Gene set: CRCGN008_HEPG2_24H:A15
cimetidine 9.9 um perturbation at 24 h in HEPG2 (Carcinogenome)
